Gene list: ITCH
Species: Homo sapiens
Database: Harmonizome dataset LINCS L1000 CMAP CRISPR Knockout Consensus Signatures
Description: itchy E3 ubiquitin protein ligase. This gene encodes a member of the Nedd4 family of HECT domain E3 ubiquitin ligases. HECT domain E3 ubiquitin ligases transfer ubiquitin from E2 ubiquitin-conjugating enzymes to protein substrates, thus targeting specific proteins for lysosomal degradation. The encoded protein plays a role in multiple cellular processes including erythroid and lymphoid cell differentiation and the regulation of immune responses. Mutations in this gene are a cause of syndromic multisystem autoimmune disease. Alternatively spliced transcript variants encoding multiple isoforms have been observed for this gene. [provided by RefSeq, Mar 2012] (NCBI Entrez Gene Database, 83737)
Link: https://ncbi.nlm.nih.gov/gene/83737
Set type: gene perturbation
Association: gene-gene associations by differential expression of gene A following perturbation of gene B
Measurement: gene expression by L1000 assay

Increased expression (248):
TNFAIP3, EIF2S3, CXCL8, LCN2, KRT7, EIF5A, ANXA1, FOSB, CDKN1A, RELB, ISG20, PADI2, ADAMTS1, SPRR3, RAB11FIP1, CXCL5, RARRES1, SIK1, LGALS3, LAMC2, LGALS3BP, MAL, GABRP, GPM6B, TARBP1,
H2AC6, ATF3, ABCG2, GPRC5A, PRAME, CTSS, ABLIM1, XIC, RCAN1, UQCRH, GUCY2C, ADD3, KLK10, ADAM10, IKBKE, CAPN3, H2BC5, NLRP2, UPK1B, CLCA4, KRT13, MVP, RAB29, CYBA, OPTN,
MYOF, ETHE1, CDH1, TNFSF10, RTCA, LGALS13, FABP7, TRAF3IP2, PI3, HSPD1, CSGALNACT1, SELL, ALOX5AP, RNF125, FYB1, YPEL5, COG7, DHRS2, GPRC5B, FCGBP, SOX10, SORL1, ERAP2, MAMLD1, MMP12,
STC2, SST, OAT, KIF5C, TCTA, ZBED2, CHEK2, AK4, MYO1C, NRCAM, TP53I3, BEX1, LITAF, WIF1, SLC2A5, SLC39A4, HEY1, TNFRSF10B, PLAUR, CARMIL1, CRYAB, OXTR, ALDH5A1, SAT1, PDE4B,
KLF4, PRSS21, PMP2, TACSTD2, GSTP1, AKAP12, NPIPB3, SP100, CD200, CDH2, IFITM1, LXN, PRTN3, PITPNC1, RGS10, EDN3, FNDC3B, PPP1R15A, SLC15A2, PSMB8, SERPINB1, PUF60, CX3CL1, SLC18A1, BCL2A1,
IRF1, SLC6A14, JUNB, MAGEA3, POPDC3, SGK1, ROBO1, TRIM22, CLTB, CSTA, NEBL, TSPO, FAM171A1, AKAP8, ZYX, ANXA2P2, EYA2, CEACAM7, CNOT4, FXYD5, FXYD3, RSL1D1, CCL20, CA2, DNAJC6,
TRIM16, ANXA3, ID4, BHLHE41, GPR137B, DYNC1I1, NUDT4, WFDC1, RNASET2, TAC1, SERPINB2, ITM2C, GPX2, BCAS1, LAMA3, POU4F1, OFD1, DHRS9, ZFP36L2, ASCL1, RBMS1, CEACAM5, SLPI, CHI3L2, IFI6,
ADGRE1, MXI1, PLEKHB1, MAFF, SLC17A5, SMC1A, WARS1, GM2A, FOXG1, FGF1, PTGES, FAM107A, WFDC2, PIGP, TRMT2B, PTHLH, POLDIP2, CHD7, ZMAT3, SPTBN1, PABPC3, COQ10B, GALC, MFSD1, COBL,
TMOD1, LTF, KCNJ16, CALB1, IL2RG, STAT1, FZD3, FOSL2, DDX11, SPOCK2, HMOX1, MMP8, SCGB2A1, SERPINA3, TOMM20, VAMP8, SNAP25, DOCK10, RASSF2, MSMB, TOX, IL6R, PARP12, CCNG1, CEACAM1,
SLC2A3, LBH, ADM, MID1, PLP1, DOK5, MT1F, MAGEA1, KCNJ15, GNA13, TRIP6, SLC16A4, TSPAN31, TFF1, DRC9, YWHAZ, PAK1, PSMB9, P4HA2, NEDD9, PDZK1IP1, NMRK1, CNTN1

Decreased expression (249):
SSBP2, CXCL14, NFATC3, RPS4Y1, SELENOP, RARRES2, ASPN, KDM5D, DEGS1, G0S2, HOPX, IMPA2, PTPN13, RAMP1, ADH1B, RNASE1, TMSB15A, EIF1AY, RAPSN, TSPAN4, RRAGA, DPYSL2, TPSAB1, ADGRF5, NVL,
FASN, ENPP1, CILP, SPRY1, MMP1, CDC20, KANK2, SERPINF1, SLIT2, ZFP36L1, TACC3, DCN, CLGN, COLEC12, COL3A1, APMAP, ELN, LRRC15, AEBP1, CCL19, PCOLCE, H1-0, HMGCS1, SPON2, POLE2,
TWIST1, STAB1, SLC37A4, CD99, RXRA, POLR2L, MAOA, DPT, FBLN2, MAFB, TIMP3, ACSL1, TMEM106C, COL6A2, TBC1D9, MAEA, ARHGAP29, KIF20A, COMP, TDO2, IGFBP4, CD209, PDGFC, GAS1, BGN,
SERPING1, REEP1, NELL1, SLC29A1, PON3, CADPS2, FBLN1, BMP4, PDLIM3, THBS4, IPO9, NUSAP1, RGS5, ABHD6, NAPA, MXRA8, GTSE1, INSIG1, PPA2, SKIC2, PLIN1, GUSB, TGFB1, CTSK, GAMT,
CCL13, TOP2A, ALDH2, PMF1, SEPTIN10, REC8, GPSM2, CPVL, PXMP2, ARHGEF12, PPP1R1A, MTRR, NNMT, PTGER3, CYP1B1, PDGFRA, CEL, INTS1, LOXL1, IGFBP1, CYB5A, FOXM1, C6, FEN1, UAP1,
PAXIP1, IGF1, P4HTM, GBA1LP, HMGB1, NPY1R, TEX30, EVA1B, AKR7A3, SLC43A3, TTR, ACAD8, CPB1, PLN, AKT1, SLBP, HADHA, MIOS, POLE, FRZB, PAFAH1B1, TM4SF4, NSD2, HMGB3, LYZ,
ADIPOQ, GARS1, MSANTD2, DSE, RAD9A, PRC1, HMGB2, NEK2, THOC6, GSE1, RPA3, PCGF3, ESRP2, PPP4R1, CP, NDUFB6, ZMIZ1, CAMKK2, TENT4A, TBC1D16, BCHE, IDH2, EPB41L4B, HOXB6, CLK2,
BAD, CD320, APOD, MFAP4, FASTKD3, HPN, CHKB, HOXC6, LMNB2, SERPINF2, SDC2, AURKB, NAXD, C1R, DHCR7, SLCO4A1, COL6A3, ANXA5, GLOD4, CPE, THAP12, SDC1, AZGP1, MACROD1, SLC7A8,
RGL1, NPM3, PCSK6, PON1, SHMT1, PRRC2A, MELK, EML3, ACO1, DYNLL1, ABCD3, CBX5, SDHA, TOX3, KCNS3, EZH2, CST3, SDHAP1, TIMELESS, BCAT2, MAP7, GSTT1, SREBF1, CLEC2B, SLC38A1,
THAP9-AS1, LBR, ZBTB20, PLXNB2, ANPEP, DCXR, AGPAT2, ERG, CD14, CPB2, ECT2, RIN2, CHN2, ADSL, DBF4, MCOLN1, ZBED1, CALML5, CCDC92, S100A2, CDS1, TFAM, CCL21, ETS2
